PRRT4
Homo sapiens, CM4AI KOLF21J CRISPRi Gene Perturbation Atlas, Harmonizome

Up-regulated genes (257):
FARP1, NECTIN4, PFKM, PTGER4, TIFAB, COL5A2, FADS6, GRIA4, CDH9, TVP23B, MSR1, PTPRK, ADRA2A, WIPI1, LYPD1, IHH, SULT1C4, WDR64, DNAH12, FBP1, SPEF1, TRNP1, IGFL4, SSTR5, GHRHR,
TLDC2, SNTN, MS4A5, ABCB5, TMEM88, ALDOB, PPP6R3, TMC2, GSDMC, PHGR1, CRIP1, MESP1, PRR4, FGF20, RAD21L1, C5AR2, CELA2B, NPIPB9, MUSK, SYCP3, MYOT, XPNPEP2, SGCG, ZACN, SPMIP8,
ATAD3C, ZNF648, NUP133, OPRL1, CCDC70, NAT2, ATP6V0A4, HMX2, PAX6, EGR1, NDNF, CHRNB4, BCL2L15, IMPG2, BLNK, SCGB1A1, WT1, CNGA4, DCAF4L1, NCBP1, KLHL41, COL15A1, ZNF831, GLYAT, MDM4,
TGFB1, PBOV1, GGPS1, SLC17A6, FAM178B, CPHXL, ARR3, PEAR1, LTB, SLC6A3, DOK2, TBC1D15, SMKR1, STXBP1, CACNA2D4, ANO3, ZNF597, MAGT1, SOST, P2RY6, CHAD, NACC2, TMEM74B, OR5B2, DHRSX,
CYP26A1, CST6, GLDC, ZSCAN22, SLC8A2, PTP4A1, MOGAT3, PLIN4, HOMER2, ERAP2, H4C14, KLK7, TCEA3, VPS29, GIPC3, ERVFRD-1, CMTM2, EPHB3, TEKT2, TMPRSS15, DUSP10, TULP2, NPPC, CCDC198, LSMEM1,
KLK12, OR56A3, FAM209A, CUL3, COPS8, RGS7BP, KCNU1, RELN, EXPH5, MINAR2, GATA3, LAIR1, HEG1, KRT80, GPAT2, ANKRD65, MAGEA12, NICN1, CKAP5, NUTM2D, CRHR1, HNRNPCL2, OR10A2, TEX13B, FBXO45,
SLC9A3, MTRF1, LRRC73, NOTO, OTOF, MTG1, CIMIP4, PGS1, GPR78, PEAK3, KLK11, SIX1, TCTN3, OIT3, RIBC2, DSE, GPR137B, PSMC2, IL1B, CFAP97D1, LRRK2, GBA1, CTRB1, SAMTOR, LBHD1,
C1QTNF2, TNS2, BAAT, ASS1, PLA2G2C, CHRND, NRF1, SLC5A9, RHBG, FPR1, DNAH2, UXS1, CARD9, ZNF90, CARMIL3, COLEC10, EDN1, SEMA4F, SMG7, C11orf97, C1orf53, KLHL33, ZGRF1, KCNA6, KCNS1,
ID1, CSRNP1, ARHGAP15, BNIPL, GPC5, RASGRP3, KCND3, PCDHGA12, PXT1, IFITM5, C1QL2, GATA1, GRIN3A, CAMK2G, GALNT9, ASCL3, CD200R1L, MORN5, MINDY2, RS1, GSK3A, PPP1R14C, DRD5, OSBPL6, IL31RA,
FOSB, TBX1, TGM6, SP8, ADIRF, PCSK4, ZAR1L, CXorf65, ACSS2, COPZ2, GJA4, STRC, ANXA9, CHRNB2, HGD, BRD1, ARL14EPL, RGMB, CXCL16, RPEL1, TYMP, MEOX2, SND1, DRICH1, DNAH6,
ENPP6, ARMCX5-GPRASP2, DST, ZBTB16, NCMAP, FMO1, PPP6R1
